GSE164874 5 V 14 PREDNISOLONE HUMAN
Homo sapiens, Enrichr library RummaGEO DrugPerturbations 2025

Study: GSE164874
Set type: genes differentially expressed after treatment with a drug or compound
Resource: https://rummageo.com/

Up-regulated or higher (1263):
A2M, ABCB4, ABCB6, ABCG4, ABTB1, ACADVL, ACAN, ACBD3, ACBD4, ACBD5, ACD, ACSL4, ACSM3, ACSS3, ACTG2, ACTN4, ACVR2B, ADA2, ADAM9, ADAMTS16, ADAMTS18, ADCY2, ADCY5, ADCY6, ADCYAP1,
ADD2, ADGRB2, ADGRB3, ADGRG1, ADGRG2, ADGRG6, ADGRV1, ADRA1A, ADSS1, AEBP1, AFF2, AFF3, AHCYL1, AHCYL2, AKAP12, AKAP8L, AKT3, ALCAM, ALDH1A1, ALDOC, ANG, ANGPTL2, ANKH, ANKRA2, ANKRD6,
ANKZF1, ANO6, ANO8, ANOS1, ANXA1, APLP1, APLP2, APOL2, ARCN1, ARF4, ARFGAP1, ARFGAP3, ARFGEF3, ARHGAP8, ARHGDIG, ARHGEF7, ARHGEF9, ARID3A, ARID5B, ARIH1, ARL6IP1, ARL6IP5, ARMCX1, ARMH4, ARRDC3,
ARSK, ART5, ASGR1, ASIC3, ASPNAT, ATCAY, ATF3, ATF7, ATG13, ATN1, ATP10A, ATP1A4, ATP1B1, ATP1B2, ATP2B4, ATP6V1A, ATP6V1G2, ATP8B3, ATRNL1, AUH, AURKC, AXL, B3GAT1, B4GALNT4, B4GALT1,
B4GALT4, BAALC, BAIAP2L1, BAIAP3, BAMBI, BASP1, BAZ2A, BBX, BCL6B, BCOR, BDKRB2, BDNF, BEX2, BGN, BHLHE22, BHLHE40, BMF, BMP5, BRIP1, BRSK1, BRSK2, BSCL2, BSDC1, BST2, BTG3,
BUB1, BUB1B-PAK6, C12orf75, C1orf21, C1QTNF12, C1R, C1S, C2CD2L, C6orf89, CA14, CA8, CA9, CACNA2D2, CACNG5, CACNG7, CADM1, CADM3, CADM4, CALCOCO1, CALCRL, CALD1, CALU, CALY, CAMK2N1, CAMTA2,
CANX, CASC3, CBFA2T2, CBLN1, CBX7, CCDC120, CCDC159, CCDC184, CCDC80, CCDC85C, CCDC88C, CCDC9, CCN2, CCN4, CCNB2, CCND1, CCNI, CCNYL1, CD200, CD24, CD44, CD79B, CD9, CD99, CDC42EP3,
CDC50B, CDH10, CDH6, CDH8, CDK18, CDKL2, CDKL5, CDKN2B, CDR2, CELF3, CELSR1, CELSR2, CELSR3, CEP44, CFAP210, CFB, CFH, CHGB, CHKB, CHL1, CHMP1B, CHRD, CHRDL1, CHST9, CHSY1,
CIRSR, CKMT2, CLASP1, CLCN6, CLDN23, CLDND1, CLEC3A, CLIC6, CLIP3, CLSTN1, CLSTN3, CLU, CMBL, CMIP, CMTM4, CNBP, CNKSR3, CNMD, CNN1, CNN3, CNTFR, CNTN1, CNTN2, CNTNAP1, CNTNAP2,
COG6, COL11A1, COL11A2, COL13A1, COL19A1, COL1A1, COL1A2, COL2A1, COL4A1, COL4A2, COL4A6, COL5A2, COL7A1, COL8A1, COL8A2, COL9A1, COL9A2, COL9A3, COPB2, COQ8A, CPA4, CPE, CPED1, CPLX2, CPNE8,
CPT1B, CPXM1, CRABP2, CRB2, CREBRF, CRELD1, CRIM1, CRTAC1, CRY1, CRY2, CRYAB, CSMD3, CSNK2A2, CSRP1, CTAG1B, CTHRC1, CTNNA2, CTNNAL1, CTNND2, CTSB, CTSL, CTSZ, CX3CL1, CXADR, CYP1B1,
CYP26B1, CYP51A1, CYRIA, CYTH1, DAB2, DACT1, DACT2, DAND5, DAPK3, DCC, DCK, DCN, DCUN1D2, DDB2, DDRGK1, DENND3, DENND5A, DESI2, DGKA, DHX34, DIRAS1, DIRAS2, DKK1, DKK3, DMKN,
DNAH2, DNAJB5, DNAJC18, DNAJC25, DNASE2, DNER, DNHD1, DOK4, DOK7, DPF3, DPP10, DPYSL3, DRAM1, DRAXIN, DSC3, DSCAM, DSG2, DTX3, DUSP12, DUSP5, DUSP8, EBF4, ECM1, EEF1A2, EFCAB14,
EFEMP1, EFNA2, EFNA3, EFNB2, EFNB3, EGFL6, EIF4A2, EIF4E3, ELAVL3, ELFN2, ELMOD1, ELOA, EMILIN2, EML2, EMP1, ENO2, ENPP2, EPB41, EPHA2, EPHA3, EPHA7, EPS8, EPS8L2, ERBB4, ERLEC1,
ERLIN1, ERLN, ERRFI1, ESYT2, ETFB, ETNK2, ETS2, EXT1, EZH1, F11R, F2R, F2RL1, FABP7, FAM114A1, FAM117B, FAM131B, FAM163A, FAM168A, FAM181B, FAM184A, FAM193B, FAM219A, FAXDC2, FBLN2, FBLN5,
FBN2, FBXL16, FBXL5, FBXO21, FBXO44, FBXO8, FBXW11, FCHO1, FCHSD1, FCHSD2, FDFT1, FGF18, FGF7, FGFR2, FGFR3, FHIP1A, FHIT, FILIP1L, FLNB, FMOD, FN1, FOS, FOXC1, FOXJ2, FOXK1,
FOXP4, FRMD4B, FRRS1L, FRZB, FSTL1, FTL, FUCA1, FUT3, FXYD6-FXYD2, GABARAPL1, GABRA3, GABRQ, GADD45A, GADD45B, GALNT11, GALNT14, GALNT15, GALNT18, GALNTL6, GAP43, GARRE1, GAS6, GASK1B, GATA6, GATAD2B,
GBP2, GCNT4, GDAP1L1, GDF3, GDF5, GDF7, GDI1, GDPD2, GGH, GJA1, GLG1, GLIS3, GLRA2, GLT8D1, GLYAT, GM2A, GMNN, GNAL, GNAO1, GNG4, GOLGA2, GOLGA3, GOLGA8B, GOLPH3, GPC2,
GPC3, GPNMB, GPR107, GPR137B, GPR157, GPR158, GPR37, GPR63, GPRC5A, GPRC5B, GPRIN2, GREM1, GREM2, GREP1, GRIA1, GRID2, GRIK5, GRIN2D, GSTM2, GSTM4, GUCA1B, GUCY1B1, H1-0, H2BC5, H3-3B,
HABP4, HAPLN2, HAPLN3, HAUS4, HBEGF, HBP1, HCFC1R1, HDAC10, HDAC5, HDAC9, HECA, HEPH, HERPUD2, HEXB, HIPK1, HLA-A, HLA-B, HLA-C, HLA-E, HMGCLL1, HMGCR, HMGCS1, HMGXB4, HOMER2, HOOK1,
HOXA10, HOXA9, HOXB6, HOXB8, HOXB9, HOXC10, HOXC6, HOXD1, HOXD10, HSD17B4, HSP90B1, HSPA4L, IAH1, ICAM1, ICAM5, ID4, IDI1, IER3, IFFO2, IFITM1, IFNGR1, IFRD1, IFT20, IGF1R, IGFBP7,
IGFBPL1, IGLON5, IGSF8, IL13RA1, IL1R1, IL27RA, IL3RA, IMPG1, INAFM2, ING1, INHBA, INPP5D, INPP5F, INSIG1, INSR, INSRR, IQGAP1, IRAG1, IRF2BP2, IRS2, IST1, ITFG1, ITGA1, ITGA11, ITGA2B,
ITGB1, ITM2A, ITM2B, ITPKB, IZUMO4, JAK3, JMY, JPH3, JUND, KCND1, KCNJ4, KCNK1, KCNK6, KCNQ2, KDELR2, KDM5B, KDM7A, KDSR, KHDC4, KHDRBS2, KHDRBS3, KIF1A, KIF20A, KIF21A, KIF2C,
KIF3C, KIF5A, KIF5C, KIFC2, KIT, KLC4, KLF11, KLF6, KLF9, KLHDC10, KLHL15, KLHL17, KLHL24, KRT10, KRT18, KRT19, KRT8, L1CAM, LAMB3, LAMP2, LAPTM4B, LATS2, LAYN, LCAT, LCNL1,
LDAF1, LDLR, LEPROT, LGALS3, LGALSL, LGR4, LIN7A, LINGO1, LITAF, LIX1L, LLGL1, LMAN1, LMCD1, LMO3, LMOD1, LMOD2, LMTK3, LONP1, LOX, LOXL2, LOXL3, LPAR1, LPAR2, LPCAT1, LPCAT4,
LPIN2, LRATD1, LRATD2, LRIG3, LRP2, LRRC15, LRRC37B, LRRC4B, LRRC8C, LRRTM2, LSAMP, LSM11, LTA, LUM, LVRN, LYPD1, LZTS1, LZTS3, MACO1, MAF, MAFK, MAGEH1, MAMDC4, MANBA, MAOA,
MAP1LC3C, MAP3K1, MAP3K10, MAP3K9, MAPK13, MAPK6, MAPRE2, MAPT, MATCAP2, MBD5, MBNL2, MCAM, MED13L, MEGF9, MEIS3, MELTF, MERTK, MEST, METAP2, METTL24, MFAP4, MFGE8, MGAT4A, MGAT5B, MGP,
MIA, MICA, MINK1, MITF, MKRN1, MMD, MMUT, MNMIP1, MOGAT3, MOXD1, MPP7, MPZ, MPZL1, MROH6, MSI1, MSL1, MSMO1, MSR1, MSX1, MTMR11, MUC1, MXD1, MXD3, MXI1, MYCBP2,
MYH11, MYH9, MYL12A, MYL7, MYLIP, MYLK, MYO15B, MYO1D, MYO1E, NALF1, NALF2, NAP1L3, NBR1, NCAM2, NCKAP5, NDE1, NDNF, NDRG1, NDRG2, NDRG4, NEDD9, NEFL, NEK2, NELL2, NEO1,
NEXMIF, NFATC2, NFATC4, NFIL3, NFKBIA, NGEF, NHLH2, NIPAL3, NLGN2, NLGN4X, NMNAT2, NOMO2, NOVA1, NOVA2, NOXA1, NPRL3, NPTX1, NPTX2, NPTXR, NPY1R, NR1D1, NR1D2, NR2F1, NR3C1, NR4A1,
NRM, NRN1, NRP2, NRXN2, NSG1, NSG2, NSUN7, NTRK2, NTRK3, NUB1, NUCB1, NUCB2, NUMB, NYAP1, OAT, OCRL, OGA, OLFM1, OPTN, OSBP, OSBPL10, OSBPL2, OSGIN1, OTUD1, OXR1,
P2RX2, P2RX3, P3H1, P4HA1, PAIP2, PALM, PALM3, PAPPA, PAPPA2, PAPSS2, PARP11, PAX3, PBX3, PCDH10, PCDH18, PCDH8, PCDHGB4, PCMT1, PCP4, PCSK2, PCYOX1, PDCD4, PDE11A, PDE2A, PDE3A,
PDGFA, PDGFC, PDGFRB, PDHX, PDIA5, PDXDC1, PDZD4, PELI1, PELI2, PER1, PER3, PERP, PFKP, PGAP4, PGGHG, PGM2L1, PGRMC1, PHF1, PHF21A, PHF21B, PHYHIP, PICK1, PIDD1, PIK3IP1, PIM3,
PIP4K2C, PIP4P1, PIWIL2, PJA2, PKN1, PKN2, PLAU, PLCL1, PLCXD1, PLEKHG1, PLEKHG5, PLEKHH3, PLEKHM3, PLK3, PLOD1, PLOD3, PLPP1, PLPP5, PLPPR2, PLPPR4, PLSCR4, PLXND1, PMEL, PNMA8C, PNRC1,
POGLUT2, POLR3D, POSTN, POU3F2, POU3F4, PPARA, PPARGC1A, PPFIA2, PPFIA3, PPM1B, PPP1R13L, PPP1R14C, PPP1R15B, PPP1R18, PPP1R26, PPP1R3C, PPP2CB, PPP2R2B, PPP3CA, PPP4R4, PRAF2, PRAME, PRC1, PRCP, PRDM16,
PRIMA1, PRKAB2, PRKCD, PRKCE, PROS1, PRR11, PRR36, PRRT1, PRSS12, PRSS16, PRSS23, PRTG, PRXL2A, PSD2, PSMD10, PTGDS, PTGER3, PTGES, PTGES2, PTGFRN, PTGS1, PTH1R, PTMS, PTN, PTPN3,
PTPRE, PTPRF, PTPRJ, PTPRS, PTPRU, PTPRZ1, PTTG1IP, PURG, PYGM, QPCT, R3HDM2, RAB11FIP1, RAB13, RAB23, RAB2B, RAB30, RAB39B, RAB3A, RAB3B, RAB5A, RAB6A, RAB6B, RACGAP1, RAP1GAP2, RASA3,
RASA4, RASA4B, RASD2, RBPMS, RCAN1, RECK, RENBP, RFTN1, RFX4, RGCC, RGS2, RGS4, RGS5, RHBDL1, RHOF, RHOU, RHPN1, RHPN2, RIC3, RIMS3, RIPPLY3, RMND5A, RNASE4, RND2, RNF130,
RNF138, RNF157, RNF168, RNF38, RNMT, ROBO1, ROBO2, ROBO3, RPS27L, RRAS, RRM2B, RSAD1, RTL1, RTN1, RTN3, RTP5, RXRB, S100A10, S100A6, SACK1G, SAMD11, SARAF, SATB1, SAV1, SAXO4,
SBF2, SBK1, SC5D, SCAPER, SCARB2, SCD, SCG2, SCG5, SCPEP1, SCRN1, SCRT1, SCRT2, SCUBE1, SCUBE2, SDC4, SDCBP2, SDE2, SDSL, SEC23A, SEC24A, SEC24B, SEC24D, SEMA4G, SEMA5B, SEMA7A,
SEPTIN3, SERINC1, SERINC3, SERPINE1, SERPING1, SERTAD2, SERTM1, SESN1, SESTD1, SEZ6L, SEZ6L2, SFTPA2, SFXN1, SFXN3, SGCG, SGK1, SH3GL3, SHANK2, SIAE, SIL1, SIPA1L1, SLAIN1, SLC11A2, SLC16A14, SLC16A3,
SLC17A9, SLC19A2, SLC1A2, SLC22A17, SLC25A23, SLC26A6, SLC27A3, SLC2A3, SLC30A5, SLC35F1, SLC38A1, SLC39A10, SLC39A6, SLC39A7, SLC39A8, SLC39A9, SLC46A1, SLC4A8, SLC6A15, SLC6A6, SLC71A1, SLC8A1, SLC9A7, SLIT2, SLIT3,
SLITRK1, SLMAP, SMAD7, SMAD9, SMIM10L2B, SMIM14, SMOC2, SMTNL2, SNAI2, SNCAIP, SNCG, SNX31, SNX7, SOCS3, SORBS1, SORL1, SOSTDC1, SOX2, SOX5, SPARC, SPATA13, SPATA20, SPATC1L, SPHKAP, SPINT2,
SPOCK1, SPOCK2, SPTY2D1, SQLE, SRCIN1, SRP54, SRPRA, SRRM2, SRRM3, SRRM4, SRSF4, SSC5D, ST8SIA1, STAC2, STBD1, STK32A, STK4, STMN2, STMN4, STN1, STOM, STON1, STT3A, STX1A, STXBP1,
SULT1C4, SUN2, SV2A, SYF2, SYN1, SYN3, SYNGAP1, SYNGR1, SYNGR3, SYT1, SYT12, SYT13, SYT4, TAC1, TAFA4, TBC1D17, TBX6, TC2N, TCEA3, TCEAL6, TCP11L2, TENM2, TENT5C, TERF2IP, TES,
TESK2, TFAP2A, TGFB1, TGFB2, TGFBI, THBS1, THEMIS2, THRA, THSD4, TIAM1, TIMP2, TIPARP, TJP2, TM2D3, TM4SF1, TMBIM6, TMED7-TICAM2, TMEM106C, TMEM125, TMEM130, TMEM167B, TMEM178B, TMEM200B, TMEM245, TMEM25,
TMEM269, TMEM35A, TMEM50A, TMEM59, TMEM63B, TMEM68, TMEM8B, TMF1, TMT1A, TNFRSF10B, TNFRSF10D, TNFRSF19, TNFRSF21, TNFRSF25, TNFSF9, TNMD, TNXB, TOB1, TOP2A, TOX, TOX3, TPBG, TPPP, TPST1, TRAF3IP2,
TRIM22, TRIM36, TRIM67, TRIP10, TROAP, TRPC4, TRPM4, TSC22D1, TSC22D3, TSLIG3A, TSPAN18, TSPAN2, TSPOAP1, TTBK2, TTC7A, TTYH1, TUB, TUBG2, TWIST1, TXNDC16, TXNIP, UAP1, UAP1L1, UBALD2, UBE2C,
UBE2H, UBE2L6, UBE2QL1, UBE2R2, UBXN7, UCMA, UFL1, UGCG, UNC5B, UNC5C, UNCX, UNKL, VAMP2, VANGL2, VAPA, VAT1, VAT1L, VCAM1, VGLL4, VSIG10L, WDFY1, WDR48, WHAMM, WHRN, WIF1,
WIPI1, WNK2, WNT16, WNT2B, WNT3A, WNT5B, WNT7B, WSCD2, XKR4, XKR7, XPO7, XRCC1, YBX3, YPEL1, YPEL2, YPEL3, YWHAH, YY1, ZBTB11, ZBTB16, ZDHHC9, ZFP36, ZFP36L1, ZFPL1, ZFYVE28,
ZIC1, ZIC2, ZIC4, ZIC5, ZMAT3, ZNF185, ZNF25, ZNF322, ZNF329, ZNF516, ZNF677, ZRANB1, ZSCAN18

Down-regulated or lower (1021):
MXRA5, MAK16, NDC1, MAPDA, EP400, HNRNPA1, MTHFD2, MYL6B, ADPGK, RALGAPA2, TET2, MRPS11, SF3A3, HS6ST2, ARL4A, LBX1, DOCK9, RASSF4, TDG, PRR14L, DMAC2L, CWC15, EGFLAM, JPT2, GSPT1,
NAV3, EGFR, PCGF3, FIGNL1, MTRES1, COQ7, SLC35G1, GIT2, NDUFS1, SH3KBP1, ZNF480, TANGO6, PDAP1, KLHDC4, HSP90AA1, ZNF660, IL17RA, UGP2, SYNC, SPIDR, ZC3H10, PLXNA2, PANK1, ASNS, DCAF5,
TRA2B, EIF4G3, TARS1, NKAIN2, SEPHS1, HIRA, ARHGAP10, STK31, ZNF48, AVEN, TRIM55, ARMH3, PLCE1, LYAR, RYR1, DTD2, UBE2J1, DNMT3A, TFDP2, MCCC1, GGPS1, OR6B1, WDHD1, SCRN3, CENPN,
DCLRE1A, IFNAR1, INHBE, ZNF559, SVIL, NOP56, CUBN, STIM2, GATM, STK39, MFSD1, TNNT1, WDR77, USP54, PHKB, C1orf105, ZNF587B, AVIL, SPATS2L, ZNF280B, SEPTIN11, GABRB2, ZNF135, IGF2BP3, CMTR2,
ZNF426, PDE3B, CDV3, SFPQ, LRRC39, ZNF394, BPHL, ATP2B1, UCP3, TNIK, YTHDF2, CUL1, PMP22, TIRAP, NMNAT1, PSMD14, PNO1, SMARCC1, CEP41, PSMC5, SLC38A7, PMM2, MRPS17, SLC5A6, ZFP3,
MTURN, SIM2, ZNF594, AMOTL1, CDK8, VPS33A, QRSL1, CYB5B, RBM4, ZNF70, GNPNAT1, RBM45, UBE2D4, NDUFAF4, RBM28, ZNF417, DOCK1, VMA12, FOXD4L5, YWHAB, SMCR8, STX18, CLN6, ZNF706, NCOA1,
YLPM1, MED20, FZD4, AUTS2, ZNF154, LARS2, SRSF7, PRDX5, HSPD1, CCT2, STIP1, SYNCRIP, TTC27, CPSF3, C10orf71, EBNA1BP2, HIVEP2, WDR5B, CEP128, ABCF1, WARS1, MRPL15, DENR, MCM3, RBM20,
PPP4R3B, PGBD2, PITX2, ETF1, FRMD3, ADSL, DNMT1, HSD17B10, MCM3AP, ACOX3, ALS2, MTERF1, TCP1, BAZ1B, RRBP1, ABL2, MIMS2, MILR1, ZDHHC15, HSPB3, EXOSC2, E2F3, PCNX4, KRCC1, FSD2,
SRBD1, FAHD1, HNRNPM, UGGT1, HIVEP3, CYP20A1, LMO7, EMG1, ANKHD1-EIF4EBP3, ITIH2, CLASP1, DHX57, MYH7B, NMI, AGO1, TMEM51, PCBD2, C3orf52, ZWINT, ADAMTS17, PRLR, TXNDC9, ABCD3, PTPN2, RBBP9,
WFIKKN2, ZNF195, CHD7, B3GALT6, AMPD1, VGLL2, XTBD1, OGFOD1, EPCIP, DFFA, VWA8, DHX37, RAB28, SGCD, FTSJ3, ZFY, SMYD2, PPHLN1, RBMX, RAD50, YWHAZ, DGCR8, F13A1, VPS8, UTP20,
KIAA1614, ZNF697, ZNF789, TMEM230, LDAH, SEH1L, TENM4, STYXL2, THOC5, SUPT7L, VCAN, ABCA10, DAPK2, ITGB6, TNNI3, GEMIN5, PUM3, SRSF8, DDX46, PSME3, SNTB1, COLGALT2, PALM2AKAP2, EIF3J, TEX261,
TIMMDC1, DNAJC11, KIF24, EIF3C, SLC6A17, ENOSF1, SLTM, MAPRE1, TRIM72, MCM10, NSMCE4A, NAT10, WASHC3, PARP9, PAFAH2, R3HDM1, DHODH, TCTA, MBD4, EIF5, NVL, URB2, SPRY1, NRP1, ANGPTL1,
TARS3, HELLS, MTCH2, OLFML1, STUM, ZNF407, KIAA1549, FXN, POLA1, RPF2, ZMYM4, ANAPC7, TEX14, FMNL3, FUS, CCNY, PFAS, SEL1L3, ZFP69, SIRAL1, HENMT1, PSPC1, HEATR1, MIX23, ERH,
MRPL47, DCTN5, ARLN, PWP1, IQCE, ASB2, RBM4B, IARS1, TJP1, CYB5D1, UTP11, PSPH, NOP58, PCYT1A, THNSL1, AKAP13, SEMA6A, YARS1, ACACA, LTO1, TSTD2, LYRM2, VPS35L, BEND3, STS,
CHRNA1, STXBP5, PSEN2, MYOZ2, NDUFAF6, DNAJC5, CTNNB1, AIFM1, PLEKHG2, MYMX, PRKCSH, LHX4, ALG8, KIAA1549L, PRMT6, AK2, ZBTB24, CCDC169-SOHLH2, VTI1A, SMC1A, VPS50, ABRAXAS1, C2CD3, DIP2B, SPTLC2,
SLC20A1, NUP205, NAA40, DPH3, PPP1R8, MTIF2, MTHFSD, SFRP1, DDX52, PPFIBP2, MKI67, DIDO1, PIK3R1, RBFA, MACROH2A1, BRCA1, TYW2, WASHC2C, DDX1, ZNF491, FAM20A, PBX1, ICE1, LSP1, BCAS1,
ZFHX2, ERC1, AP4S1, HID1, SRD5A3, ZW10, METTL8, MTERF2, PIK3R3, SRSF2, CHRNG, DYNLL1, CIAO1, PABPC1L, SMARCAD1, CNPY4, JAK1, HSPA9, SUPT16H, JAM2, MYCBP, PUS7, N4BP3, XRN2, RIPK1,
EID2, GJA5, CDC123, SELENOH, RBMXL1, NCOA5, C1QBP, ALPK3, ZNF81, TRRAP, GRPEL1, FANCD2, NUP153, PPP5C, SOAT1, KIF3B, LIN9, SLC36A1, CDK5RAP2, RFWD3, NIT2, CACNA1S, APOO, CARS2, POLR1B,
KLHL23, SMPX, MRPS25, FANCA, MTHFD1, USP48, GTF2H1, TTF2, REPS2, TPM3, INTS8, PBDC1, NUP188, ITSN1, RNF103-CHMP3, SLC10A1, ZNF544, PMEPA1, TCF12, SRP19, PRDX1, NIFK, RBM12, NIP7, ZNF655,
XPO5, DEPTOR, CHD3, ZC3H4, SMG6, SLC38A1, HERC2, IPO9, EIF4G2, CAPZA1, FAM114A2, GART, PTPN13, DHX9, MRAS, NUDT5, SPTAN1, FLRT2, HEATR3, PAXIP1, QTRT2, HEYL, ZC3HAV1L, GTF2H3, SYN2,
ZNF586, MRRF, SNX1, SPRYD4, ACCS, CYREN, ANK2, MIOS, ZNF239, SNRPD2, HSPH1, ZNF562, GNG11, PAICS, NASP, USP6, RPL7L1, PLIN4, LRRC3B, FNDC5, SPG21, GTF2E1, SLC12A9, CHURC1, LRIG1,
MTERF3, UBE2G2, CYB5R1, MRPS16, UTP14A, RMND1, TIMELESS, HELQ, ACIN1, NARS1, CAPN3, ABLIM3, BTRC, GRB10, NETO2, SIAH3, DNAJB12, MEGF10, ACOT13, KIF26B, SPRED2, TMEM218, UGT3A1, GPATCH4, SPART,
L3MBTL2, ADAMTS5, FYRD1, ZNF557, NFATC2IP, LTV1, MCCC2, POLR1E, NOL9, NT5C2, OMA1, TBCK, LZIC, ATP6V1D, ANKRD11, UTP3, NRK, NES, PALD1, ALPK2, PHF23, PPA1, COG8, TSR1, PRKCB,
RUVBL1, PSMG1, VAPB, COQ2, PYDC1, TUBGCP4, POLE, HDAC2, GINS4, CDC45, SUDS3, MAMDC2, BAZ1A, TLN2, MYL4, CHRNB1, DLAT, MCM6, MTERF4, ECHS1, GALNT15, RCBTB2, LHFPL2, FCF1, DHX33,
ZNF202, B3GALT2, TMEM131L, DIS3L2, CC2D2A, MICU2, CTPS1, NSD1, MCM4, SLC35B4, MRPL1, RXYLT1, UBTF, PRDM2, DISC1, MAEA, OGG1, CALHM5, SLC25A2, SUPV3L1, PDCL3, ITGA9, AOPEP, ZNF782, UTP6,
PBLD, BRD7, PIN4, MTRF1L, NSMAF, C4orf54, GINS2, NR2E3, STRADB, MRPL16, OR7A5, WASHC5, INTS13, TRIL, MAVS, MRPL35, THEM4, KRABD2, DDX56, UBE2V1, MEOX1, FRMPD1, THG1L, ITGA4, SMARCA4,
SPRY2, DNM1L, RMC1, MMACHC, PRPSAP2, AMOT, TOMM22, SRSF3, MIS12, POLR3B, ZNF527, METAP1D, MFN1, METAP2, ABLIM1, RBL1, UTP18, MPP2, ZNF780B, SHROOM3, SDAD1, PTPRD, ECPAS, EXOC7, CSE1L,
SPTBN1, TEX10, POLR1A, MPDU1, TIMCC, AARS2, MRPS18C, CLPB, UHRF1, PNPT1, ZBED4, EPDR1, KDM1A, XPOT, SETMAR, DET1, F8, TMOD1, WDR3, GVQW3, HNRNPAB, FOXRED2, EXOSC10, GNL3L, RBM34,
GPD1L, CDC25A, FREM2, LRRFIP1, TXNDC17, POLR3C, SERBP1, ACAD9, PSAT1, DHFR, TMEM260, TRIO, BBS12, HSPE1, UTP4, MACROH2A2, RAD54L2, RRP1B, DEDD, CEP192, SNRPD3, WDR43, TRIP12, IFT57, ARHGAP31,
SMARCA5, AIF1L, ZNF473, BLTP2, STMN1, PSMA4, SSB, WWTR1, NPL, EIF2S3, KHDRBS1, EIF3M, TRMT6, GJB2, MTG1, SCO1, UBE3C, PYROXD1, ZC3HC1, THUMPD3, ZKSCAN7, ERMAP, CARS1, MARS1, DDX6,
WDR4, ATPSCKMT, ATP9B, CNOT11, STK38, GTF3C6, NUP155, RRP36, TEAD2, C6orf47, POLR3H, TBX3, DDIAS, SYTL3, DECR1, CDC27, BCL2L2, FARSB, AP5S1, IGF2BP1, ENOX1, TMEM117, WASHC2A, LAP3, VASH2,
FOXD4, PARVA, ZNF512, ATP5PB, ERBB3, RBP1, PCNA, ZNF852, EPB41L3, PRMT3, MDN1, BRCC3, CDC6, ZNF623, APOL4, VPS29, TUBB6, UBE2N, IWS1, PMPCB, NUTM2D, MRTO4, ZNF700, CCDC90B, TIMM8A,
MAIP1, MOCS3, PSME4, NAV1, FKBP5, RIOX2, GLRX3, FRY, FLRT3, MTMR1, PPIL1, BDH2, NNAT, TOMM5, RRS1, BRMS1L, BECN1, OLA1, NOP14, PRKAG3, INTS14, CNDP2, ANKRD44, AMER1, MYBL2,
MTNAP1, MCM8, PDCD11, SPG11, FAM217B, ZNF33B, PKHD1, HIF1AN, DDX18, DBI, DAPK1, CCT5, TOP1, LARS1, INKA2, ZNF3, CHAF1A, NOL11, CDCA7L, TAF9, ACOT11, MRC1, FERRY3, POLR3A, SFXN2,
BEST3, TET3, ALDH1L2, CTDSPL, CD247, ARHGEF6, FBXO10, ZFYVE26, HOXB3, ABCA8, ADAM19, FKBP1A, PDHA1, GGA2, AP3B1, PITPNA, MYPN, SPON1, FEN1, MTOR, ZMYND8, NUP107, COA7, GTF2A2, MRPS10,
RAP1GDS1, SYNPO2L, CHFR, CCIN, WDR73, SLC7A6, RASSF3, C2orf42, MRPL3, BRI3BP, FBH1, LYSMD4, PPP2R1B, OR10AC1, LRTM1, CCDC138, XPO4, CAPRIN1, UBE2F, ZNF235, TMEM200A, RBM19, DNAJC30, CASS4, KDM4A,
IGDCC4, TMEM131, EWSR1, ZNF583, SLC38A6, LRRN1, UROS, SLFN11, AQR, LANCL2, IGF2R, ACTR10, TTPAL, ATP2B3, TSEN2, NUP88, ARHGAP9, ITGA6, C11orf98, LCMT2, CSTF2T, SNRPF, DNAJC7, TMEM182, PITRM1,
ZNF827, EBF3, ZNF300, INO80, ESYT3, TRAK2, ZNF641, NME1, EXO5, ADGRG5, TP53I3, DNAJA1, SEPSECS, CDCA7, RABEPK, ZNF75A, ZC3H11A, FBXW8, MESD, DCAF6, CCT6A, H3C7, BCCIP, GARS1, PA2G4,
TMEM41A, MSRA, GMPR, PRKDC, INTS7, MAP4K4, SAP30BP, GSG1, CNPY2, DHX29, ZNF528, LRBA, MAT2A, NCBP1, FKBP3, MED22, ZNF518B, BORCS8, USP13, POLE2, ZNG1C, GSTA4, MYH2, UMPS, LMNB1,
CLSPN, KRTAP3-2, TMTC1, GLYR1, CCDC43, PSMD1, DARS2, BMS1, CXCL10, AP3M2, HNRNPK, ILF3, CLCN5, SLF2, SENP6, ZBTB40, SLC22A23, ZNF778, SLC25A13, UXT, RBM3, TTI1, RAB9B, GRK4, IFT54,
CACYBP, SYTL2, SAMHD1, TRMT10C, COA4, RARS1, AAGAB, ADI1, TRUB2, CUL4A, GCH1, SCN7A, CREBBP, GABRR1, DBNL, CHD1L, ZC3HAV1, KAT14, MTHFD1L, PES1, EIF3A
